CPC003 HCC515 24H-malonoben-10.0
Homo sapiens, Enrichr library LINCS L1000 Chem Pert

Set type: genes differentially expressed after treatment with a drug or compound
Resource: https://clue.io/

Up-regulated or higher (87):
DSTNP2, MRM2, FSCN1, CDHR1, SYK, BUB1, ATP11B, CRAT, CALM1, FRS2, EDEM3, ADCYAP1, CA5BP1, CBLL1, TRIM13, THAP11, ANP32A, DLEC1, CAV2, CCP110, NSMAF, RAP1GAP, CDKN2A, CDH3, VWA7,
COL1A1, CAV3, DTX3, PMM2, CCNA2, PCK2, PPP2R5A, CCL25, LINC03124, ERLIN1, COPS7A, CHRNA9, MPIG6B, STK10, BTF3P11, TNFRSF11B, APOE, HS2ST1, GTSE1, SYNGR3, NEUROG3, UBQLN2, PPARG, CFH, CEP72,
GUCY1B1, PKP3, DIO3, ASRGL1, RPA2, ELAVL1, C5, EZH1, DCAF10, NOTCH1, NOSIP, BIK, PTK2B, DOCK6, CLDN18, ACTG1, FBXO9, CCDC22, RRAGA, CEP76, RHOV, TRAPPC3, KNL1, ARID5A, AKR1C2,
RERE, CORIN, GCFC2, ARHGEF3, CPD, SLC27A3, POLE2, LMO4, DNMT3L, HLF, SDHAF3, DPM2

Down-regulated or lower (268):
AAK1, ABCC6, ABCC8, ACOT13, ACOT7, ACTA1, ACTB, ACTR3, ACTR5, ADAM5, ADAMTS7, ADCY1, ADGRA2, ADGRB1, ADGRB3, ADGRE3, ADI1, AHCYL2, AKR1C1, AKTIP, ALAD, ALDH6A1, ALOX12, ALOX12B, ALOX5,
ALX3, AMD1, AMH, ANAPC5, ANKLE2, ANKRD12, ANKRD2, ANKRD27, ANXA5, AOAH, AP4S1, APAF1, APOA1, APP, APPBP2, APRT, ARAP3, ARHGAP26, ARHGDIB, ARHGEF10, ARHGEF40, ARID3B, ARL1, ARL3, ARMC8,
ARSB, ASB1, ASCL1, ASGR1, ASNS, ASTN1, ATF5, ATP2B1, ATP5MJ, ATP6AP2, ATP6V0C, ATP6V1D, ATP8B2, ATP8B4, ATP9A, AURKA, BABAM2, BACH1, BAD, BAHD1, BCAP29, BCL6, BICC1, BMAL1, BTD,
BTN3A1, C2CD2, C6orf62, C7, CACNA1I, CADM4, CALM1, CALU, CAPNS1, CAPRIN1, CASKIN2, CASP10, CCDC33, CCDC40, CD164, CD47, CD55, CD81, CD84, CD86, CDC14B, CDC16, CDC42EP3, CDH18, CDH2,
CDKL5, CDV3, CENPA, CEP85, CES3, CETP, CHD9, CHKB, CHL1, CHRNA4, CIAO3, CLDN9, CLN3, CNIH1, CNOT4, COL4A6, COL5A1, COMT, COPE, COPS7B, COPS8, COX11, COX5B, COX6A1, COX7A2,
COX7B, CRB1, CREBBP, CRISP3, CRK, CSGALNACT2, CTRL, CWH43, CXCL1, CYP2C9, DAXX, DBN1, DCAKD, DEGS1, DLX4, DNAAF1, DNAJA2, DNAJC1, DOT1L, DUSP3, DUSP7, DYNC1H1, EED, EGFR, EID1,
EIF4G1, ELMO1, ENOPH1, EPHA4, EPHB1, ETF1, FAM215A, FBXO5, FERMT2, FGF18, FGFR2, FH, FLAD1, FMO2, FOLH1, FRAT1, FRAT2, FUBP1, FUT2, FXYD3, GABRA5, GABRG2, GAD2, GAS7, GATA3,
GDF2, GFAP, GFI1B, GK, GLRX, GMIP, GML, GMPR2, GNB3, GP9, GPATCH3, GPLD1, GPR161, GPR25, GPX7, GRK3, GSTA1, GTF2A1, GTPBP4, GUCA2B, GUCY1A2, H2AC4, H2AC6, H2AC8, H2BC5,
H2BC9, HADHA, HAMP, HESX1, HLA-DMA, HNRNPC, HOXC4, HPCA, HROB, IDH3G, IKBKE, IL1B, IL1R1, IMPG1, IPO9, ISL1, ITGB5, JMJD6, KIF3B, KNG1, LAGE3, LAMA3, LDAH, LINC01558, LINC01565,
LRRC41, LSR, MBTPS1, MPP3, NENF, NPRL3, NR5A2, OXCT1, PAFAH1B3, PCM1, PNMT, POP4, PPP1R13B, PPWD1, PRUNE1, PSME2, PTPRC, PVR, RETREG2, RPL39L, RPN1, SACK1E, SATB1, SHC1, SLITRK2,
SMYD3, SPAG7, STAT5B, TFAP2A, TGFBR2, TIMM17B, TRAM2, TRAPPC6A, UBE3C, USP7, WASF3, WIPF2, XBP1, YKT6, ZC2HC1C, ZNF821, ZNF83, ZNF862
